Organism: Homo sapiens
Source: Enrichr library LINCS L1000 Chem Pert
Set type: genes differentially expressed after treatment with a drug or compound
Resource: https://clue.io/

Up-regulated or higher (108):
- AARS1 (alanyl-tRNA synthetase 1)
- ACKR3 (atypical chemokine receptor 3)
- ACLY (ATP citrate lyase)
- ALCAM (activated leukocyte cell adhesion molecule)
- ALDH3A2 (aldehyde dehydrogenase 3 family member A2)
- ALDH5A1 (aldehyde dehydrogenase 5 family member A1)
- ALDOC (aldolase, fructose-bisphosphate C)
- APOD (apolipoprotein D)
- AQP1 (aquaporin 1 (Colton blood group))
- BEX4 (brain expressed X-linked 4)
- C1QB (complement C1q B chain)
- C1RL (complement C1r subcomponent like)
- C3 (complement C3)
- CBS (cystathionine beta-synthase)
- CD163 (CD163 molecule)
- CFB (complement factor B)
- CFD (complement factor D)
- CHI3L1 (chitinase 3 like 1)
- CRABP2 (cellular retinoic acid binding protein 2)
- CREG1 (cellular repressor of E1A stimulated genes 1)
- CSTA (cystatin A)
- CYP51A1 (cytochrome P450 family 51 subfamily A member 1)
- DDIT4 (DNA damage inducible transcript 4)
- DHCR24 (24-dehydrocholesterol reductase)
- DNAJB9 (DnaJ heat shock protein family (Hsp40) member B9)
- ECH1 (enoyl-CoA hydratase 1)
- EIF4B (eukaryotic translation initiation factor 4B)
- EPHX1 (epoxide hydrolase 1)
- FADS2 (fatty acid desaturase 2)
- FAM117A (family with sequence similarity 117 member A)
- FDFT1 (farnesyl-diphosphate farnesyltransferase 1)
- FDPS (farnesyl diphosphate synthase)
- FKBP1B (FKBP prolyl isomerase 1B)
- FOLR1 (folate receptor alpha)
- FOXO4 (forkhead box O4)
- FTH1 (ferritin heavy chain 1)
- FXYD3 (FXYD domain containing ion transport regulator 3)
- GLUL (glutamate-ammonia ligase)
- GPNMB (glycoprotein nmb)
- HERPUD1 (homocysteine inducible ER protein with ubiquitin like domain 1)
- HEY1 (hes related family bHLH transcription factor with YRPW motif 1)
- HMGCR (3-hydroxy-3-methylglutaryl-CoA reductase)
- HMGCS1 (3-hydroxy-3-methylglutaryl-CoA synthase 1)
- HMOX1 (heme oxygenase 1)
- HSD17B7 (hydroxysteroid 17-beta dehydrogenase 7)
- ICAM1 (intercellular adhesion molecule 1)
- IDS (iduronate 2-sulfatase)
- IGFBP5 (insulin like growth factor binding protein 5)
- IL1R1 (interleukin 1 receptor type 1)
- INSIG1 (insulin induced gene 1)
- KLHL24 (kelch like family member 24)
- LAMP2 (lysosome associated membrane protein 2)
- LAMP3 (lysosome associated membrane protein 3)
- LDLR (low density lipoprotein receptor)
- LMO3 (LIM domain only 3)
- MAN1A1 (mannosidase alpha class 1A member 1)
- MAP7 (microtubule associated protein 7)
- MEF2C (myocyte enhancer factor 2C)
- MFAP5 (microfibril associated protein 5)
- MGP (matrix Gla protein)
- MSMO1 (methylsterol monooxygenase 1)
- MUC1 (mucin 1, cell surface associated)
- NEU1 (neuraminidase 1)
- NPC1 (NPC intracellular cholesterol transporter 1)
- NUPR1 (nuclear protein 1, transcriptional regulator)
- OLFML3 (olfactomedin like 3)
- PDE4DIP (phosphodiesterase 4D interacting protein)
- PENK (proenkephalin)
- POLD4 (DNA polymerase delta 4, accessory subunit)
- PROM1 (prominin 1)
- PRUNE2 (prune homolog 2 with BCH domain)
- PTGIS (prostaglandin I2 synthase)
- QPRT (quinolinate phosphoribosyltransferase)
- RARRES1 (retinoic acid receptor responder 1)
- RGCC (regulator of cell cycle)
- RHOQ (ras homolog family member Q)
- RPS6KA2 (ribosomal protein S6 kinase A2)
- S100A14 (S100 calcium binding protein A14)
- SC5D (sterol-C5-desaturase)
- SCD (stearoyl-CoA desaturase)
- SCG2 (secretogranin II)
- SCNN1A (sodium channel epithelial 1 subunit alpha)
- SEL1L3 (SEL1L family member 3)
- SELENOP (selenoprotein P)
- SERINC5 (serine incorporator 5)
- SKAP2 (src kinase associated phosphoprotein 2)
- SLC1A4 (solute carrier family 1 member 4)
- SLC67A1 (solute carrier family 67 member 1)
- SLC6A8 (solute carrier family 6 member 8)
- SOD2 (superoxide dismutase 2)
- SPARCL1 (SPARC like 1)
- SQLE (squalene epoxidase)
- SSR4 (signal sequence receptor subunit 4)
- ST6GALNAC2 (ST6 N-acetylgalactosaminide alpha-2,6-sialyltransferase 2)
- STC2 (stanniocalcin 2)
- TFPI (tissue factor pathway inhibitor)
- THBS2 (thrombospondin 2)
- TMEM135 (transmembrane protein 135)
- TNFAIP6 (TNF alpha induced protein 6)
- TPD52L1 (TPD52 like 1)
- TPP1 (tripeptidyl peptidase 1)
- TSC22D3 (TSC22 domain family member 3)
- VAT1 (vesicle amine transport 1)
- VSIG4 (V-set and immunoglobulin domain containing 4)
- WDTC1 (WD and tetratricopeptide repeats 1)
- WIPI1 (WD repeat domain, phosphoinositide interacting 1)
- YPEL5 (yippee like 5)
- ZNF277 (zinc finger protein 277)

Down-regulated or lower (80):
ASF1B AXL BIN1 CAVIN1 CCN1 CCN2 CCNA2 CDA CDC20 CDC25A CDC42 CDC45 CDCA4 CDCA8 CDK1 CENPU COL13A1 COL1A1 CSE1L CTNNAL1 CTPS1 DKK1 DNAJC9 DRAP1 DTL
EIF5A EPHA2 EZH2 F3 FABP5 FEN1 FOSL1 G0S2 H2AX HMGB2 IFRD2 ITGA6 JPT1 LMNB2 MCM10 MCM2 MCM3 MCM6 MCM7 MRTO4 MYBL1 MYBL2 MYCBP NAV3 NR2F2
NREP NUP85 PCNA PNP POLE2 PRPF4 PSMC3 RANBP1 RRM1 RRM2 SERPINE1 SLC16A3 SNRPB SOX9 SPATS2L SRM STMN1 SUV39H1 TFRC TMPO TNFRSF12A TPX2 TUBB4B TYMS UAP1
UBE2C UBE2E3 UBE2S VDAC1 ZWINT

Gene list: LJP005 MDAMB231 24H-foretinib-10
